Organism: Homo sapiens
Source: Harmonizome dataset DeepCoverMOA Drug Mechanisms of Action
Set type: drug perturbation
Association: gene-small molecule associations by differential expression of gene following small molecule perturbation
Measurement: protein expression by mass spectrometry

High expression (100):
HBB, SPIRE2, SLC26A11, EPB41L1, CYP1A1, CCDC150, GLMP, NR1D2, PIP, TFAP4, ALDH1L2, PLEKHA3, PLEKHA8, TMEM184A, BBS9, CREG1, BAHCC1, CTNND2, JOSD1, MIDN, RCHY1, GPATCH3, TRAF3, NKX2-8, KPNA5,
ADGRF1, EVL, ZNF729, FKBP1A, HEATR5A, ZNF845, S100A2, GLI2, ALPK3, LRRC58, ATP9A, ZCCHC10, HAS3, FAT4, SEMA4F, KLHL23, CHSY3, DCAF5, RELCH, TMEM39B, SET, B2M, COL14A1, ALPK1, ZNF888,
TMCO4, SLC16A6, IGF1R, KMT2B, PSIP1, NEIL1, ADGRA3, MCOLN2, NF1, ALDH1A2, PIK3C2B, TM2D3, DDIT4, TNFRSF12A, ZNF655, FZR1, MT2A, OGFOD3, CRTC3, TNFRSF1A, NIPA1, GGACT, FAM171A2, KLHL8, CBARP,
DEF8, SLC39A4, TMPO, KIF27, PSMA8, PWWP3A, MCTS2, ALDH1A3, MAPK8, SPPL2B, SLC6A8, ADAM22, NAP1L1, CPEB2, RAD1, TCTN2, PPP2R2D, ANK2, HIPK1, NIN, LSM10, HMGB2, FAM117B, NIPSNAP1, ARHGEF4

Low expression (100):
TNFAIP1, CLTA, MRPL50, PTPRD, BMP1, FN1, GMCL2, MAPKBP1, PXDN, MCFD2, TIAM2, FBXW2, ATP23, MAP2K5, TSPAN3, ZC3H10, METRNL, TOB1, BBS4, CBY1, SERPINI1, MYH15, FAM221A, TNFSF9, SYK,
CASTOR2, NPTXR, ABTB3, SPATA31H1, FAM8A1, MDM2, ETV5, RAB19, DMTF1, RAB33B, PGPEP1, DYNC2LI1, SGSH, TBPL2, AHI1, STARD13, PLSCR1, CDKN1A, RGP1, QTGAL, RAC3, IGSF8, BCLAF3, ZRSR2, MIEF1,
CST6, AMOTL1, RUBCN, TMEM160, ABCB11, HAL, ATP13A2, FGGY, SCAND1, CLN3, S100A14, C2CD3, ARG2, AMACR, SESN2, ANTXR1, MTSS2, TMEM38B, HYLS1, DNAH12, PRPF40B, TADA2A, RMDN2, ATP5PF, PIP4P2,
AFF1, ANKRD13B, PNKD, ATL1, GPR161, SESTD1, DNAAF3, CDC42EP3, HBA1, ZNF37A, AHR, RPP21, ARL16, ERCC8, CLN8, CIB1, CYB5D2, MID2, CPN1, FAN1, FCHSD1, CDKN1C, MRNIP, IMPA2, ABHD2

Gene set: XEN445
Link: https://pubchem.ncbi.nlm.nih.gov/compound/72736173
